Set: Doxorubicin-4 mg/kg in Saline-Rat-Kidney-14d
Species: Rattus norvegicus
Database: Enrichr library DrugMatrix
Set type: genes differentially expressed in rat or human cells and tissues after a compound
Resource: https://ntp.niehs.nih.gov/drugmatrix/

Up-regulated or higher (313):
Acaa1b, Acaa2, Acat1, Ackr3, Acsm2, Actl6a, Actr10, Acvr1, Adgre5, Adgrl2, Auh, Ak2, Akap8, Akr7a3, Aldh6a1, Ankrd13c, Anp32a, Anp32e, Anxa1, Apcs, Apoe, Apoo, Arf4, Arl8b, Atp2b1,
Atp6ap2, Azgp1, Bcap31, Bckdhb, Bdh2, Bex3, Btbd1, Btf3, Bzw1, C1galt1c1, C1h19orf12, Calm2, Calm3, Calml4, Ccni, Ccz1, Cd53, Cdc42, Cdk11bl1, Cdk5rap1, Cdkn1a, Ces1c, Chka, Chmp5, Churc1,
Ciapin1, Cib1, Cisd1, Clns1a, Clpx, Cltrn, Coprs, Cops2, Coq10a, Cotl1, Cp, Cr1l, Cryab, Ctsh, Ctsl, Cubn, Cxcl11, Cyb561, Cycs, Cyp2e1, Cyp4a8, Dab2ip, Dars1, Decr1, Degs1,
Dmgdh, Dnajc9, Dpp4, Dstn, Dync1i2, Dynll1, Dyrk2, Echdc2, Eef1b2, Eef1g, Efr3a, Eif3g, Eif5, Elovl1, Emc3, Epcam, Ephx2, Eps8, Fahd2a, Fam107b, Fbp1, Fbxo9, Fbxw11, Fhl1, Fkbp5,
Fyttd1, G6pc1, Gadd45a, Gal, Gc, Gchfr, Gclc, Gclm, Gda, Gdi2, Gk, Gla, Glb1, Glod4, Glyatl2, Gnai1, Golga7, Grpel1, Guk1, H1f0, Havcr1, Hibadh, Hif1a, Hmgb1, Hmgn1,
Hmgn3, Hmox1, Hnmt, Hnrnpa1, Hnrnpf, Hnrnpk, Hpgd, Hsd17b10, Hspe1, Igfbp2, Impact, Inmt, Insig2, Ipo7, Irf2bpl, Itprid2, Kctd6, Kdelr2, Klk1b3, Krt7, Lage3, Lamp1, Lamp2, Laptm4b, Ldha,
Ldhal1, Lgals3, Litaf, LOC494529, LOC690109, Lrpap1, Ltap1, Lypla2, Lyplal1, Magt1, Mat2b, Mbtps1, Mccc1, Mgmt, Mgp, Mllt10, Mme, Mob4, Mrpl41, Mrps33, Mrps7, Mtarc2, Mtmr6, Myh9, Myo5b,
Napa, Ndrg1, Ndufb11, Nedd8, Neu1, Nifk, Nit1, Nme2, Nob1, Nop53, Nr1d2, Nup155, P4hb, Pah, Pccb, Pck1, Pdzk1ip1, Perp, Pex3, Pex5, Pfdn5, Pgcka1, Pgk1, Phb2, Pitrm1,
Plac8, Plau, Plpbp, Plxnd1, Pnrc1, Ppp2cb, Prr14, Psat1, Psma5, Psma6, Psmb7, Psmc1, Psmd6, Ptcd3, Pttg1ip, Purg, Pyroxd2, Rab43, Rab6a, Rack1, Ran, Ranbp9, Rbbp7, Rbis, Rbp1,
Rdh16, Retsat, Rev3l, Rheb, Rida, Rnh1, Rnls, Rpl10, Rpl10a, Rpl12, Rpl32, Rpl39, Rpl6, Rps10, Rps11, Rps15, Rps19, Rps20, Rps6, Rps8, Rpsa, RT1-DMb, Rufy1, Scamp4, Sdcbp,
Sec11a, Selenof, Selenoh, Selenow, Sephs2, Serbp1, Slc22a1, Slc25a10, Slc25a30, Slc27a2, Slc31a2, Slc34a2, Slc37a4, Slc3a1, Slc3a2, Slc4a4, Slc52a2, Slc6a13, Slc6a5, Smagp, Smtnl2, Smyd5, Snrpb, Snrpel1, Snw1,
Snx5, Spp1, Spp2, Stradb, Sub1, Sult1a1, Sult1c2a, Tagln, Tagln2, Tceal9, Tfrc, Timm10, Tmbim6, Tmem14c, Tmem150a, Tmem183a, Tmem252, Tmlhe, Tnfrsf12a, Tsc22d1, Tst, Tuba1b, Tubb5, Txn1, Txnip,
Ucp1, Uqcrc2, Vdac3, Vegfa, Vim, Vmp1, Vnn1, Vrk3, Washc3, Wdfy1, Zdhhc20, Zfx, Zfyve21

Down-regulated or lower (287):
Ezr, Galnt11, Fth1, Per1, Eci3, RGD1564906, Trim28, Cela1, Nisch, Fbh1, Atp1b1, Med25, Gatm, Fam120a, Hipk2, Coa5, Ccng1, Rnps1, Src, Tmem134, Hmga2, Zfp524, Hspa8, Slc45a3, Cisd3,
Slc22a12, Dus1l, Rad23b, Sptbn1, C1qc, Mecom, Stx7, Zeb1, Msmo1, Hcfc1r1, Acadm, Ibsp, Brd2, Rfx7, Cxcl12, Gstp1, Dazap1, Sgta, Nr2f6, C20h6orf136, Sptlc1, Abhd14b, Dcxr, Gstt3, Zfp354a,
Eps8l2, Cth, Defb1, Pts, Gpx3, Mgat3, Pmvk, Tcea3, Cops6, Slc6a18, Atp6v0e2, Mxd4, Rnpep, Ctbp1, Hspa4, LOC100910973, Enpep, Cfl1, Nptxr, G0s2, Copg1, Cops9, Man1c1, Alad, Cxxc5,
Atp6v1c1, Etfb, Nherf1, Araf, Atp5mc1, Mag, Cuta, Srrm2, Gldc, Cdipt, Adh1c, Ndufb5, Slc22a2, Mbd3, Erp29, Smad5, Atp5f1d, Nhej1, Slc16a1, Ndufb10, Isyna1, Hspa5, Rpl29, Dusp3, Snx3,
Pecr, Cd74, Aadat, Map4k3, Ppp2ca, Tbca, Nlgn2, Prph, Uqcrh, Dpp7, Samm50, Tmem50b, Gsta2, Ammecr1l, Ptger3, Abat, Ipmk, UGT1A6, Tle2, Nudt4, Atp5mc2, Ubqln1, Kmt2b, PTHR1, Ctdsp1,
Glmp, Prdx2, Eml2, Slc17a5, Micos10, Park7, Rhot1, Rpl23, LOC103690178, Bach1, C18h18orf32, Ppp1r1a, Msrb1, Clic2, Ube2l3, Tacr1, Wipf1, Atp5f1a, Slc6a12, Espn, Wnk1, Lgals3bp, Tns1, Tardbp, Sumo3,
Id2, Cox7a2l, Nrep, Sars1, Smpd1, Abhd14a, Rbbp6, Psmd2, Ggh, Ip6k1, Wbp2, Igfbp5, Atp5mc3, Copz1, Glod5, Dst, Sdhb, Hao2, Id3, Swi5, Kcna2, Dcun1d5, RGD1561181, Slpi, Slco1a1,
Rab11fip5, Fbln5, Stmp1, Pdia3, Sert1, Cnot8, Scoc, Cnpy3, Chst10, Akr1a1, C13h1orf116, Dusp2, Fads1, L1cam, Mdh2, Pcmtd2, Rbpms2, Calb1, Srsf5, Anpep, Lamtor1, Banf1, Ndufa10l1, Camk2n1, Cpne8,
Sdhd, Pigr, Lmbrd1, Dhrs1, Slc19a1, Egf, Hpn, Ndel1, St3gal5, Clcnka, Rab29, Mif, Faap24, Rap1gap, Serp1, Umod, Acsl3, Bsnd, Puf60, RGD1565157, Acy1, Prodh2, Ctss, Sod2, Nomo1,
RT1-Da, Zfp36l1, Agpat1, Ikbkb, Gatad2b, Mpc1, Ethe1, Pklr, Akr1b1, Zfyve1, Tff3, Khk, Etnk1, Septin4, Bsg, Nsmaf, Immt, Acta2, Map2k5, Lad1, Chd3, Aph1a, Hbs1l, Haao, Mpst,
Sc5d, Ubqln4, Cryz, Lyz2, Mavs, Atp5f1c, Dek, Slc22a18, Grhpr, Plod2, Osgin1, Hacl1, C1qa, Klc4, Slc6a8, Acadvl, Pbld1, Stard10, Ptpn18, Col6a3, Tpt1, Ppp1r18, Pgap2, Kdelr1, Mpp1,
Pabir1, Comt, Me1, Tubb4b, Popdc2, Slc38a2, Vdac2, Pdk3, Slc7a12, Ndufaf8, Sparc, Aspa
